Organism: Homo sapiens
Source: Enrichr library LINCS L1000 Chem Pert
Set type: genes differentially expressed after treatment with a drug or compound
Resource: https://clue.io/

Up-regulated or higher (34):
ABAT ABCA1 ADRA2C AK2 AMDHD2 AMZ2 APOBEC3A ATXN7L1 BNC2 CAPRIN1 CARD10 CCDC144A CD163 CHN2 CLN5 CREB1 CTNNAL1 CYP1A2 CYP2C9 EPB41L2 GNL3L H2BC8 HTR5A IFNAR1 JPT2
LSM14A MAMLD1 NPRL3 PLEKHH3 PROS1 PSORS1C2 PTPRF RAD50 TMEM258

Down-regulated or lower (71):
CSGALNACT2, ERG28, GOLGB1, SHB, PPP1R14B, RRN3, RPL39L, GNA15, CD47, TIMM17B, GULP1, NOP14-AS1, NOS3, APOA1, NRCAM, PSME2, DRAP1, RPN1, ASB1, ATG3, API5, IGFBP2, JMJD6, NENF, APPBP2,
H2AC8, STAMBP, H2AC4, FERMT2, EGFR, PDIA6, CACNB1, PUM2, PAFAH1B3, SATB1, GUCY1A2, CUL9, ENPP1, EIF4EBP1, RAB27A, CALU, BCL6, STAT5B, TMEM230, LHX1, CNTLN, CASP10, PTGER4, FOLH1, IL1B,
CYP2D6, RFNG, CACNA1I, CD44, IGFBP1, CRK, CXXC1, CDC14A, CDKL5, DUSP3, ARAP3, DDR1, WASF3, ARHGEF6, PPP1R13B, DAXX, CDC14B, HROB, PVR, ADAMTS7, LSR

Gene set: CPC003 HCC515 24H-devazepide-10.0
